Organism: Homo sapiens
Source: Harmonizome dataset Tahoe Therapeutics Tahoe 100M Perturbation Atlas
Set type: drug perturbation
Association: gene-drug perturbation associations by differential expression of gene following drug perturbation
Measurement: gene expression by RNA-seq

Increased expression (100):
- PTPRN2 (protein tyrosine phosphatase receptor type N2)
- FAM3C (FAM3 metabolism regulating signaling molecule C)
- FTH1 (ferritin heavy chain 1)
- RAD21 (RAD21 cohesin complex component)
- NCKAP1 (NCK associated protein 1)
- BCL2L1 (BCL2 like 1)
- CUL3 (cullin 3)
- KRT8 (keratin 8)
- B4GALT5 (beta-1,4-galactosyltransferase 5)
- ESYT2 (extended synaptotagmin 2)
- MDM2 (MDM2 proto-oncogene)
- ATP6V1A (ATPase H+ transporting V1 subunit A)
- SLC2A1 (solute carrier family 2 member 1)
- RBM27 (RNA binding motif protein 27)
- PTEN (phosphatase and tensin homolog)
- RBM39 (RNA binding motif protein 39)
- ATAD2B (ATPase family AAA domain containing 2B)
- PRPF6 (pre-mRNA processing factor 6)
- DCBLD2 (discoidin, CUB and LCCL domain containing 2)
- DIDO1 (death inducer-obliterator 1)
- XPO1 (exportin 1)
- DCUN1D3 (defective in cullin neddylation 1 domain containing 3)
- ZNRF3 (zinc and ring finger 3)
- LMO7 (LIM domain 7)
- PDS5B (PDS5 cohesin associated factor B)
- HMGB2 (high mobility group box 2)
- FEZ2 (fasciculation and elongation protein zeta 2)
- CTNND1 (catenin delta 1)
- RPRD1B (regulation of nuclear pre-mRNA domain containing 1B)
- ZYX (zyxin)
- PAN3 (poly(A) specific ribonuclease subunit PAN3)
- KPNA1 (karyopherin subunit alpha 1)
- SNX9 (sorting nexin 9)
- MAP4K4 (mitogen-activated protein kinase kinase kinase kinase 4)
- SLC20A1 (solute carrier family 20 member 1)
- NCOA6 (nuclear receptor coactivator 6)
- OSBPL3 (oxysterol binding protein like 3)
- RABGAP1 (RAB GTPase activating protein 1)
- DSCAM (DS cell adhesion molecule)
- CENPF (centromere protein F)
- CD46 (CD46 molecule)
- EPN2 (epsin 2)
- MARCHF6 (membrane associated ring-CH-type finger 6)
- PDE4B (phosphodiesterase 4B)
- AFDN (afadin, adherens junction formation factor)
- ASPM (assembly factor for spindle microtubules)
- TMSB4X (thymosin beta 4 X-linked)
- EVI5 (ecotropic viral integration site 5)
- SETD2 (SET domain containing 2, histone lysine methyltransferase)
- MYH9 (myosin heavy chain 9)
- PIAS1 (protein inhibitor of activated STAT 1)
- FGD4 (FYVE, RhoGEF and PH domain containing 4)
- NEMF (nuclear export mediator factor)
- SRSF11 (serine and arginine rich splicing factor 11)
- AREG (amphiregulin)
- MYO5B (myosin VB)
- MIER1 (MIER1 transcriptional regulator)
- ITGB1 (integrin subunit beta 1)
- SRRM2 (serine/arginine repetitive matrix 2)
- ITGB4 (integrin subunit beta 4)
- EEPD1 (endonuclease/exonuclease/phosphatase family domain containing 1)
- KMT2C (lysine methyltransferase 2C)
- HEATR5B (HEAT repeat containing 5B)
- EGLN1 (egl-9 family hypoxia inducible factor 1)
- USP24 (ubiquitin specific peptidase 24)
- OSBPL9 (oxysterol binding protein like 9)
- KDM7A (lysine demethylase 7A)
- IWS1 (interacts with SUPT6H, CTD assembly factor 1)
- TAF4 (TATA-box binding protein associated factor 4)
- PUM2 (pumilio RNA binding family member 2)
- BTBD10 (BTB domain containing 10)
- AMBRA1 (autophagy and beclin 1 regulator 1)
- CAMKMT (calmodulin-lysine N-methyltransferase)
- N4BP1 (NEDD4 binding protein 1)
- HNRNPK (heterogeneous nuclear ribonucleoprotein K)
- STK24 (serine/threonine kinase 24)
- ICE1 (interactor of little elongation complex ELL subunit 1)
- NT5DC3 (5'-nucleotidase domain containing 3)
- HERC2 (HECT and RLD domain containing E3 ubiquitin protein ligase 2)
- MYO6 (myosin VI)
- CDYL (chromodomain Y like)
- MGAT5 (alpha-1,6-mannosylglycoprotein 6-beta-N-acetylglucosaminyltransferase)
- MED13L (mediator complex subunit 13L)
- UBE2E3 (ubiquitin conjugating enzyme E2 E3)
- UBE3A (ubiquitin protein ligase E3A)
- SF3A1 (splicing factor 3a subunit 1)
- UMAD1 (UBAP1-MVB12-associated (UMA) domain containing 1)
- TUFT1 (tuftelin 1)
- RLIM (ring finger protein, LIM domain interacting)
- ARFGEF2 (ARF guanine nucleotide exchange factor 2)
- KDM3B (lysine demethylase 3B)
- AREL1 (apoptosis resistant E3 ubiquitin protein ligase 1)
- VPS41 (VPS41 subunit of HOPS complex)
- GARS1 (glycyl-tRNA synthetase 1)
- POLR2B (RNA polymerase II subunit B)
- THOC2 (THO complex subunit 2)
- KDM6A (lysine demethylase 6A)
- ATAD2 (ATPase family AAA domain containing 2)
- TAF15 (TATA-box binding protein associated factor 15)
- FHIP1A (FHF complex subunit HOOK interacting protein 1A)

Decreased expression (100):
FTL, PTMA, PABPC1, GAPDH, TMSB10, ANXA2, NDRG1, RPL37A, RPS25, EZR, RPS12, RPS19, LDHA, NFAT5, RPS3, RPL12, RPL28, RPL18, B2M, RPS13, RPS6, RPLP1, RPL23, PPP1R15A, RPL19,
LOC102724023, RPL13A, RPL35A, RPLP2, NEBL, PKM, CANX, RPL31, AKAP12, PRRC2C, CDK13, RPS11, CALM1, STAU1, HSP90AB1, RPL36, APLP2, PDIA3, PPDPF, EGR1, GNAS, COG5, EPS8, CBFA2T2, RYBP,
TPT1, RPL27A, PGK1, RPS5, PPP6R3, HSP90B1, RPS14, JMJD1C, SMURF2, RPS21, IFRD1, RACK1, RPL8, CLDN4, RTN3, EIF5B, INTS6, TMEM123, RALY, RCOR1, RPLP0, RPS17, P4HA1, MYO1E, RPL37,
RAB5A, RPS15, BRD2, FOXO1, ANKRD12, RPS27, KRT18, SLC2A3, ASH1L, EIF1, HSP90AA1, ZNF207, SPAG9, NPM1, CTNNB1, EEF1G, SCD, CEP350, RAB10, RPL32, DDX5, RPL30, IFIT2, RPS8, RPS27A

Gene list: Betamethasone dipropionate_SW1417
Betamethasone dipropionate perturbation in SW1417 cell line (Tahoe Therapeutics)
